# difenidol-7447

Organism: Homo sapiens
Source: Harmonizome dataset CMAP Signatures of Differentially Expressed Genes for Small Molecules
Set type: small molecule perturbation
Association: gene-small molecule associations by differential expression of gene following small molecule perturbation
Measurement: gene expression by microarray

Increased expression (99):
PLAC1, RAB40C, CLCN7, ISG20, WDTC1, NOS1, ULK2, MIA2, CTSZ, MAP4, AFAP1, ITGAL, FLOT1, NF2, KDM6A, RPL10, RRN3P1, SLC11A1, NFKB2, ZNF518A, ELOVL4, NOD1, FZR1, GAB1, PRKAR1B,
ZC3H7B, MIR9-1HG, PSAT1, FBXO2, RECQL5, TREX1, RHPN1-AS1, RIN3, MOCS1, PODNL1, ARHGAP44, CEP104, RBM19, CYP2A6, BCKDHB, ECE1, ELP6, TTLL3, NOX1, CHM, SLC8B1, ERN2, GSTM4, KLHL24, NDRG2,
VCPIP1, EPS8L3, POM121, HDLBP, GRPR, ARHGAP33, HABP4, RIPOR1, HCN2, TMC7, ZFP36L2, STIM1, KCTD17, TAF9B, PLXNB1, DVL1, MUC5B, DOK4, HBEGF, CHRNA2, IGHG1, TXNL4A, NECTIN1, IL22, RUNX1,
ADAP2, WDR55, RAD54L2, DIS3, BTG2, CXCR4, DNAJB9, CDK20, CD44, SH3BP2, YY2, LIG3, ZNF442, ING4, LIMCH1, RTN2, CDC42EP2, FGFR4, GSPT1, PDK2, SPTAN1, RANBP3, ZFX, CCDC93

Decreased expression (100):
AAAS, ACTR8, ALG12, ALKBH4, ANKRD36, ANKZF1, ARFGAP1, ATP7B, ATRN, BIK, BMERB1, C21orf91, CASP3, CCDC186, CENPQ, CHIC2, CIC, CPTP, CTAGE9, CTC1, CWF19L1, DCUN1D2, DEAF1, DGKE, DNAJA4,
DYRK4, EIF5A2, EMSY, FAAP24, FBXO46, FBXW7, FERRY3, GPATCH3, GPRASP1, GPX2, H2BC10, IL15RA, IP6K1, IRF9, LHFPL2, LINS1, LSM14B, MACROH2A2, MAP3K1, METTL2B, MFSD12, MITF, MMP15, MNX1, MSMB,
MT1E, MTHFSD, MTMR11, NAGPA, NMU, PC, PCDHGB5, PDLIM2, PEX26, PIGH, PIGZ, POLR3D, PPCDC, PPIP5K1, PPT2, PRR3, PRRG2, PTCD2, PTPRE, RAB11FIP5, REPS2, RIPK4, RPUSD2, SHARPIN, SLC38A12,
SLC68A1, SMPD2, SP1, SPINK4, TCTN1, THRAP3, TRABD, TRAPPC14, TRIM25, TRMT2A, TRNAU1AP, TROAP, UFSP2, ULBP2, VASP, WDCP, ZBED8, ZMAT5, ZNF219, ZNF286A, ZNF324, ZNF408, ZNF552, ZNF669, ZXDC
